CRCGN011_HEPG2_24H:G06
Homo sapiens, Harmonizome dataset Carcinogenome Chemical Perturbation Carcinogenicity Signatures

triphenyl phosphate 1.24 um perturbation at 24 h in HEPG2 (Carcinogenome)

Set type: small molecule perturbation
Association: gene-small molecule perturbation associations by differential expression of gene following small molecule perturbation
Measurement: gene expression by L1000 assay

Increased expression (40):
- UBQLN2 (ubiquilin 2)
- DENND2D (DENN domain containing 2D)
- HERC6 (HECT and RLD domain containing E3 ubiquitin protein ligase family member 6)
- CHMP6 (charged multivesicular body protein 6)
- CSK (C-terminal Src kinase)
- CIAO3 (cytosolic iron-sulfur assembly component 3)
- DHX29 (DExH-box helicase 29)
- STIMATE (STIM activating enhancer)
- PPARG (peroxisome proliferator activated receptor gamma)
- NUDT9 (nudix hydrolase 9)
- BIRC2 (baculoviral IAP repeat containing 2)
- PFKL (phosphofructokinase, liver type)
- MAP7 (microtubule associated protein 7)
- VGLL4 (vestigial like family member 4)
- SOCS2 (suppressor of cytokine signaling 2)
- KLHL9 (kelch like family member 9)
- AKT1 (AKT serine/threonine kinase 1)
- COQ8A (coenzyme Q8A)
- ERBB3 (erb-b2 receptor tyrosine kinase 3)
- SSBP2 (single stranded DNA binding protein 2)
- RRS1 (regulator of ribosome synthesis 1)
- MAPKAPK5 (MAPK activated protein kinase 5)
- GPER1 (G protein-coupled estrogen receptor 1)
- MMP2 (matrix metallopeptidase 2)
- ETS1 (ETS proto-oncogene 1, transcription factor)
- NMU (neuromedin U)
- IFIT1 (interferon induced protein with tetratricopeptide repeats 1)
- CACNA2D2 (calcium voltage-gated channel auxiliary subunit alpha2delta 2)
- POLE2 (DNA polymerase epsilon 2, accessory subunit)
- SFTPD (surfactant protein D)
- PLA2G4A (phospholipase A2 group IVA)
- PODXL2 (podocalyxin like 2)
- TRMT61B (tRNA methyltransferase 61B)
- INF2 (inverted formin 2)
- HPCAL1 (hippocalcin like 1)
- RANGAP1 (Ran GTPase activating protein 1)
- GATD3 (glutamine amidotransferase class 1 domain containing 3)
- RASIP1 (Ras interacting protein 1)
- METRN (meteorin, glial cell differentiation regulator)
- TGM3 (transglutaminase 3)

Decreased expression (33):
- SCAND1 (SCAN domain containing 1)
- UGDH (UDP-glucose 6-dehydrogenase)
- CASP7 (caspase 7)
- LDHD (lactate dehydrogenase D)
- FBXL12 (F-box and leucine rich repeat protein 12)
- IARS2 (isoleucyl-tRNA synthetase 2, mitochondrial)
- COG2 (component of oligomeric golgi complex 2)
- PCNA (proliferating cell nuclear antigen)
- ST6GALNAC2 (ST6 N-acetylgalactosaminide alpha-2,6-sialyltransferase 2)
- BLCAP (BLCAP apoptosis inducing factor)
- LYPLA1 (lysophospholipase 1)
- CD58 (CD58 molecule)
- GDF15 (growth differentiation factor 15)
- GNAS (GNAS complex locus)
- DHRS7 (dehydrogenase/reductase 7)
- YTHDF1 (YTH N6-methyladenosine RNA binding protein F1)
- WASHC4 (WASH complex subunit 4)
- GNA11 (G protein subunit alpha 11)
- RRP12 (ribosomal RNA processing 12 homolog)
- S100PBP (S100P binding protein)
- AGBL2 (AGBL carboxypeptidase 2)
- OXA1L (OXA1L mitochondrial inner membrane insertase)
- ALDH1A1 (aldehyde dehydrogenase 1 family member A1)
- NGRN (neugrin, neurite outgrowth associated)
- RAI14 (retinoic acid induced 14)
- PRPF4 (pre-mRNA splicing tri-snRNP complex factor PRPF4)
- DDX42 (DEAD-box helicase 42)
- UTP20 (UTP20 small subunit processome component)
- RGS2 (regulator of G protein signaling 2)
- FOXO4 (forkhead box O4)
- MINAR1 (membrane integral NOTCH2 associated receptor 1)
- CNOT2 (CCR4-NOT transcription complex subunit 2)
- PLEKHS1 (pleckstrin homology domain containing S1)
